Gene set: Transcriptome Trophoblast Stem Cells GSE97153 2
Species: Mus musculus
Database: Enrichr library RNAseq Automatic GEO Signatures Mouse
Study: GSE97153
Set type: genes differentially expressed between conditions of a GEO RNA-seq study

Up-regulated or higher (250):
Abcg2, Abracl, Actb, Actr2, Adcy7, Adgre5, Aff3, Akap17b, Akr1b10, Amot, Ankrd44, Anxa5, App, Arf1, Arhgap31, Armc1, Arpc5, Ascc2, Atox1, Atp1b1, Atp1b3, Atp6v0a1, B3gnt7, B4galt6, Bambi,
Bcr, Bin1, Blcap, Bmp1, Bmp8b, Bud31, Ca2, Ca4, CAAA01147332.1, Cald1, Calm1, Canx, Capg, Cast, Castor1, Ccdc3, Cd300a, Cdh3, Cdk6, Cers2, Chmp4c, Chrnb1, Ckap4, Clcn5, Clic1,
Cltb, Cpm, Crim1, Crtap, Cttnbp2nl, Dbnl, Ddx52, Dnaja1, Dnajb1, Dnajb6, Dppa2, Dsg2, Dsp, Dusp5, E2f5, Efna5, Egfr, Ehd1, Ehd4, Eif4a-ps4, Eif5a, Elp5, Eno1, Nbl1, Errfi1,
Etv4, Fam107b, Fblim1, Fbp2, Fhl2, Fhl3, Fmr1, Fndc3b, Fndc3c1, Fxyd5, Fzd5, Gabarap, Gcnt4, Gdf6, Gm10123, Gm10177, GM20390, Gng12, Gpr137b, Gpr179, Gsn, Gsto1, Gsr, H2-D1, H2-K1,
Hand1, Hdac1, Higd1a, Hltf, Hnrnpab, Hps3, Hrh1, Hsbp1, Hspa4, Hspa8, Hspb8, Hsph1, Hycc1, Igf2bp2, Impa1, Ino80e, Inpp1, Ints4, Itga6, Itgb1, Kdr, Klf14, Klhdc8a, Klhl22, Krt18,
Krt7, Lamp2, Lrp8, Lrrc8c, Map1b, Map2k3, Map2k4, Mapk6, Meis1, Metrnl, Mettl16, Mical2, Mindy4, Mmp9, Mgat1, Mrps28, Msn, Msx1, Mtap, Mtfr1, Myof, Nabp1, Nat8l, Ndufs5, Nppb,
Nrip1, Nufip2, Oas1a, Odc1, Pde3b, Pde7a, Pea15a, Pex2, Pfn1, Pgap1, Pgrmc1, Phlda1, Plac1, Plet1, Plxna2, Pno1, Pon2, Pop4, Popdc1, Pou3f1, Ppia, Prex2, Prpf8, Prr13, Psmd11,
Pth1r, Ptpn3, Ptprn, Pxdc1, Pxk, Pmp22, Pxn, Rab1a, Radx, Ranbp17, Rars1, Rbis, Rgs5, Rhox5, Rhox6, Rhox9, Rnf128, Rpl15, Rpl15-ps3, Rpl21, Rpl3, Rps4l, Rtn4, S100a6, Sar1b,
Sdcbp, Sec24a, Sec61g, Senp3, Serpine1, Setx, Sf3a1, Sin3b, Skp1, Slc19a2, Slc20a2, Slc38a3, Slc40a1, Slu7, Smim3, Smtn, Sparc, Spred2, Sqstm1, Ssr2, Surf4, Tfrc, Tinagl1, Tmem181a, Tmem97,
Tmsb4x, Tnfrsf1b, Tpd52, Trim9, Trp53, Tsku, Tspan14, Tspan4, Tsr1, Ttyh3, Twist2, Txndc17, Ube2l6, Ubxn8, Ufc1, Ugp2, Unc119b, Uqcrq, Ykt6, Ythdf3, Zfp382, Zfp42, Zfp984, Znf41-ps, Zwint

Down-regulated or lower (250):
2210409E12Rik, 4930447C04Rik, Abcc10, Acaa2, Acot1, Actn3, Actr3-ps, Adck5, Adcy6, Ahctf1, Ajuba, Akap1, Aldh5a1, Amd2, Amdhd2, Amotl2, Amt, Ank3, Ankrd11, Anp32a, Arhgap21, Arhgef25, Arid2, Arrdc3, As3mt,
Aspscr1, Atp7b, Axin2, BC002163, BC107364, Btbd8, Cacna1h, Cacng7, Camkv, Camsap3, Cbarp, Ccdc106, Ccdc61, Cdc42ep1, Cecr2, Celsr1, Cenpm, Cep78, Chchd10, Chd5, Clcn2, Clcn6, Cnnm2, Coil, Col18a1,
Col2a1, Cox6b2, Csmd2, Cth, Dchs2, Dennd6b, Dicer1, Dmgdh, Dnmbp, Dnmt3b, Dnmt3l, Dzip1, Eef1a1, Efcab7, Eif4a2, Eif4g3, Elf3, Emp1, Eno1b, Ephb3, Epm2aip1, Erbb2, Esr1, Etnk1, Fahd2a,
Fam149a, Fancm, Fgfbp1, Fos, Fosl2, Foxn3, Foxo3, Foxo4, Frem2, Gadd45a, Galnt11, Galnt18, Gcm1, Gjb3, Gli1, Gm10163, Gm10275, Gm10340, Gm11868, Gm12663, GM13225, Gm15459, Gm2974, Gm3558, Gm4735,
Gm7993, Gm8116, GM9985, Gng2, Golga4, Grk3, Gstm1, H2ax, H3f3b, Hat1, Hba-a1, Hdac1-ps, Hebp1, Hs6st1, Hsd17b14, Icam1, Ice1, Ifitm1, Ildr1, Irf2bp2, Jun, Kctd1, Lamb3, Lamtor3l, Laptm5,
Large2, Lmntd2, Lrpap1, Macroh2a2, Magi1, Mapk1ip1, Mapk8ip1, Mapk8ip2, Mapt, Mbtd1, Med13l, Mettl27, Mgat3, Mib1, Miga1, Mlh3, Mpst, Mrpl24, Mrpl48-ps, Msh5, Msx2, Mtch1, Mthfd1l, Mycbp2, Mycn,
Myl12b, Nacc1, Nanog, Ndufa12-ps, Ndufa6, Nfkbie, Nol4l, Notch1, Notch3, Nuak1, Nudt14, Nudt8, Nxt2, Or2t1, Orai3, Papss2, Parp2, Pcdhgc5, Pcmtd1, Pdlim4, Pdx1, Per3, Phyh, Pim1, Pim3,
Plekhg4, Plxnd1, Ppp3cb, Prrc2b, Psen2, Ptms, Rab11fip3, Rab11fip4, Rac3, Radil, Rbpj-ps3, Rcan1, Rec8, Reep6, Rfx2, Rassf4, Rpl15-ps2, Rpl15-ps6, Rpl3-ps1, Rps15a, Rragd, Rtl6, Rtn1, S100a1, Sall4,
Scara5, Scube3, Sema5a, Serp2, Sh3rf1, Slc15a2, Slc25a23, Slc25a40, Slc38a4, Slc4a3, Slc67a1, Smyd3, Spry1, Sspo, Steap2, Stmn1, Stx1b, Sufu, Syne4, Syngap1, Synj2, Taok3, Tbc1d24, Tbx3, Tcea3,
Tedc2, Tef, Tfeb, Thbs3, Tjp3, Tm6sf1, Tnrc18, Trim34b, Trpm4, Tsc22d1, Ubtf, Vldlr, Wdr6, Wipf3, Wnt10a, Wnt6, Xlr5b, Ybx2, Zdbf2, Zfc3h1, Zfhx3, Zfp318, Zfp960, Zfp979, Zfp985
